# CPC016 NPC 24H-danazol-10.0

Organism: Homo sapiens
Source: Enrichr library LINCS L1000 Chem Pert
Set type: genes differentially expressed after treatment with a drug or compound
Resource: https://clue.io/

Up-regulated or higher (64):
ADCY2 ADH5 ADK AGK ASRGL1 AVEN BCKDK BCL10 BCR BRD3OS CACNB2 CCDC22 CD55 CDHR1 CMAS COL8A2 CORO1A CPED1 CRLF2 CROCC CTBP2 CYP2W1 CYP4A11 DCAF10 DNAJC24
DPF2 DRD2 DYNC2LI1 DYRK1B ECD EDEM1 ERG ERLIN1 GRID2 GUF1 IFNA2 IL6ST JADE2 JPT2 KLF3-AS1 MAIP1 MTCL1 MVB12B NR0B1 NR0B2 NR3C1 NUP133 OXA1L PKP3 PMAIP1
POLE2 PPARG PTK2B RBM15B RERE RGS9 RRP8 SLC27A3 SMNDC1 SNCA TACC2 TAF4 UBQLN2 VIPAS39

Down-regulated or lower (34):
GRM1, RPL39L, APOC4, CYFIP2, ABCE1, CRHR2, ARHGAP33, AMPH, TJP1, BCAM, CD27, EIF5A, ASCL1, GBE1, ODAD2, CDC42BPA, HBB, KIF18B, FOLH1, KIFBP, ATP6V1D, COL10A1, CLEC7A, ADGRE3, TGFBR2,
NRG1, ASGR2, PUF60, STK39, CRISP3, CRK, CCHCR1, PUS7L, GNAI3
